# Generation Syncytializing Trimester Cytotrophoblasts GSE143860 1

Organism: Homo sapiens
Source: Enrichr library RNAseq Automatic GEO Signatures Human
Set type: genes differentially expressed between conditions of a GEO RNA-seq study

Up-regulated or higher (249):
C1QB, MAGEA3, MAP3K9, CXCL16, BUB1B-PAK6, CD52, ITGAL, RPSA2, CYBB, GS1-44D20.1, CARD6, RP11-109L13.1, CD83, DPYD, AC241585.1, FCER1G, AC010547.9, HEATR4, MN1, XAGE1B, CPEB2, USP44, STK40, CYP27A1, DOCK10,
SDHAP3, ZNF575, PIPSL, RNF39, LGALS9, DNAJB9, ELN, FAM20C, POMZP3, ITGAX, IL1RN, LSP1, RP11-423H2.1, RHEX, DUXAP8, PPM1AP1, TLR8, XAGE1A, SNCA, NLRP7, RASGEF1A, PYCARD, FGR, RP11-2C24.9, SEC16B,
ABI3, FERMT3, GIMAP4, DGKG, RP11-717K11.2, MAGEA4, ITGB7, ARHGAP25, TRIM6-TRIM34, PDZK1, RGS6, HLA-DPA1, HLA-DQB1, HLA-DRA, HLA-DRB4, WASH7P, AC113404.1, HCG4, GPX7, H4C15, HORMAD1, RAPGEF5, GNLY, LCP2, LILRB4,
EFCAB6, SRR, NCKAP1L, H2AC18, PIK3R5, CHIT1, WDFY4, CASP10, SLC1A5, GPRIN3, UBE2L6, HMGCS2, SLFN5, HNRNPKP4, OLFML2B, RP11-686D22.3, CYTIP, NPIPA8, C1orf162, FAM81A, ADGRE2, SDS, FPR3, CSNK1A1P1, TYROBP,
HLA-DPB1, TMTC1, CD68, C2, EVI2A, AC010970.2, AC011043.1, C13orf42, HCK, C5AR1, MS4A4A, NOS2, HLA-A, CD74, CTSS, ECI1, SHLD2P1, TNK1, HS3ST3A1, MAP2, AC255361.1, ITGB2, HK3, SPARCL1, ITGBL1,
RP11-15K19.2, BNIP3P1, HAVCR2, SMG1P5, IKZF1, ASGR1, GXYLT2, SIGLEC1, LYL1, APOD, ABCA12, AC009022.1, HLA-DMA, FGL2, ITGAM, UBBP4, TATDN2, SAR1B, C1QA, C6orf62, DTX2P1, CDSN, ACE, AC037459.4, C1orf116,
CWF19L2, NBPF6, MYLK4, SQOR, HLA-B, SLC38A11, MSR1, LPXN, MACROD2, LAPTM5, CD101, DTX2, CD84, TUBA8, RP11-745O10.4, HSPA8P8, PDE3B, C7orf33, GSTM1, THEMIS2, KCNAB2, TBXAS1, WASHC2C, RP1-152L7.5, OSCAR,
RP1-317E23.6, LYZ, ERAP1, AC006486.9, APOE, PARVG, CHI3L1, TAGAP, BTN3A3, ARHGAP30, FBP1, SIPA1L3, PECAM1, PKD1P5, CD53, CCR5, ZP3, HLA-F, SLAMF8, LPAR4, PMS2P7, PLEK, CD4, MAP1LC3B2, EVI2B,
ZNF222, IL12RB1, PTPRC, KHDRBS3, AC026348.1, CADPS2, ALDH1A1, PLAAT2, ME1, CRISPLD1, PLXNC1, NRROS, HSPE1-MOB4, KRT39, RP11-345J4.5, PNMA5, NFAM1, C3AR1, NPAS1, DUXAP9, WAS, NPIPA3, MYO1F, AC109486.1, FBXO2,
OR52K3P, EIF2S2P4, ZNF852, MARCO, A2M, ACOT1, CTAGE15, RP5-1021I20.4, ALOX5AP, HLA-DRB1, TLR1, CTD-2369P2.12, IMMP2L, RP11-1415C14.4, TNIP1, SPI1, CTD-2192J16.20, SASH3, AL589743.1, KLHL6, PTGS1, C3, ZNF37A, IKBKE

Down-regulated or lower (250):
PCDHGA11, ANOS1, MSRB3, HOXA13, KIRREL1, TNRC6C, CHKB-CPT1B, PCDH18, EIF5AL1, IGFBP5, PTPRD, DCN, AC002398.9, TRPC4, TSPAN18, THY1, DEPDC1, ARAP3, TBX18, MAP1B, RP11-949J7.8, SYN3, PPP1R3C, MMP16, LMX1B,
CNRIP1, RGS4, GTSE1, DES, C4B, NPIPB9, PTPN20, TSHZ3, MATN2, MZT2A, ZFHX4, PCOLCE, NRBP2, RP11-1280N14.3, TMEM98, LLNLF-176F2.1, GPC6, TNNI2, MFAP4, GATA4, KIF20A, DLK1, VIM, CYP2E1, BDH1,
ENOSF1, LRP12, TBC1D3I, GFRA1, PLXDC1, ST6GAL2, RP11-382A20.3, ERAP2, RP11-192N10.2, HAND2, HOXA10, NEMP2, CDH11, ADAMTS12, ZNF77, FAM161A, MACROH2A2, KIAA0825, STAG3L4, HECTD2, TGFB1I1, CREB3L1, CCND1, STK39, FOXF1,
COL16A1, LOX, PLEKHG4, RELN, SMO, HAPLN1, FLRT2, POSTN, MSH5, CCND2, FMOD, EGFLAM, PRTG, GATM, GUSBP5, PABPC4L, RAI1, AC009487.6, PRTFDC1, KCNQ5, ADGRA2, ODAPH, ZNF528, LDHAP7, AC241377.1,
IQGAP3, NOS1AP, HAS2, MYOCD, CHSY3, WDR54, VEGFC, ARPC4-TTLL3, TUB, ADAMTS9, JPH1, EMILIN1, L3MBTL1, PTX3, SMG1P2, GLI2, TMEM53, GLIPR1L2, NPY, PEAR1, CDC25C, GAPDHS, RP11-216M21.1, MT1G, SLIT3,
IRX4, GLRXP3, ALS2CL, APBB1, MTRNR2L11, CSDC2, STXBP6, LARP6, CAPN12, CACNA2D1, RP11-345P4.6, PDGFC, MAS1, RP11-572P18.1, PDGFRA, RCN3, LIAT1, RP11-561B11.2, SOX11, ADAMTS7, ZP4, GSTM4, QDPR, HLA-H, PLK1,
ZNF559-ZNF177, ADAMTS7P4, GDAP1, CTD-3074O7.11, KCNMA1, SULF2, RAB11FIP3, COL1A1, CTD-2224J9.8, COL6A3, CCZ1B, FGD3, MT1H, RPS28P7, DPYSL3, SLC67A1-AS, ADPRM, BMS1P15, MARCHF4, VCAN, SV2A, TNS2, MROH6, PTK7, COL6A2,
FAR2P1, TNC, TEN1-CDK3, AC009065.1, SYT14, LOXL3, ZFAND2A, POM121B, LAPTM4B, SPSB2, RP11-571M6.15, FAP, PARPBP, BNC2, KRTCAP3, PDE4D, POC1A, CEMP1, NEIL1, CHN1, CDH2, GUCY1A2, IGHA1, CENPF, CAMK2D,
TMEM88, SAPCD2, MXRA5, COL18A1, TMEM237, APBA2, DHX40P1, GPR4, AC074141.3, ROR2, ALPK2, TNFRSF19, ACTA2, COL3A1, EGFL6, CSPG4, VCAM1, CRMP1, RP11-1070B7.3, TSPAN13, PARM1, DOK5, HMGA2, PSRC1, GDF6,
EDIL3, CCN4, GREM1, NDN, CNTD1, LIMS4, PITX2, PRSS53, TTC38, TSPYL5, MT1E, DRC9, MYL11, EHD2, PCDH7, RASA3, DCHS1, RP11-424C20.2, CNN2P4, HTRA3, ABCC5, COL5A2, AC009950.1, ARSJ, DECR2

Study: GSE143860
